Gene list: EPHA3 knockdown 96h HEPG2
Species: Homo sapiens
Database: Enrichr library L1000 Kinase and GPCR Perturbations
Set type: genes differentially expressed after knockdown, knockout, mutation or overexpression of the named gene
Resource: https://clue.io/

Up-regulated or higher (300):
ABCD1, ACKR5, ACSBG2, ACSM1, ACTA2, ADIPOR1, AGAP2, AGRP, AKAP4, ALAD, ALDOAP2, ANKMY1, ANKRD17, AP2B1, APEH, ARMCX4, ARR3, ARSD, ATP6V1D, ATXN10, ATXN2, BAG6, BCAN, BEX3, BRAF,
BSPRY, C10orf95, C1orf56, CARD9, CCDC70, CCIN, CCT6B, CCZ1B, CD180, CDC40, CDH15, CEMP1, CES1P1, CIB2, CLDN9, CNTRL, CPLX2, CPT1A, CRYGC, CTIF, DBH, DENND4B, DENND4C, DFFB, DHX30,
DHX32, DLGAP4, DNAH2, DOCK3, DOP1A, DTNB, DYNC1I2, DYRK1B, EEF1G, EFNB1, ELOVL5, ELP1, EMX1, EPPK1, ERF, ETFA, ETV6, EVI5, EVX1, EXOC7, EXTL1, FBXL4, FBXL6, FBXL8, FBXO24,
FES, FGF8, FLAD1, FOS, FOXI1, FOXL1, FSCN2, FTH1P5, FXYD7, GALNT8, GAPDH, GDF15, GFOD3P, GFRA3, GGTLC2, GHR, GJA9, GNAI1, GOLGA4, GOLGA8A, GP1BB, GPR25, GPT, GRK1, GRM4,
H1-1, H2AC4, HEMK1, HES2, HIGD1B, HLA-A, HOXA10, HOXA6, HOXA7, HOXD1, HOXD9, HPCA, HRC, HSPBP1, HTR1F, HUNK, IBA57, IBTK, IFNA17, IFNA6, IFT56, IL16, IL3RA, INPP4A, KCNJ14,
KCNQ4, KIAA0040, KRT34, KRT8, KRTAP1-1, LAMP2, LENEP, LEPR, LIG1, LILRA1, LOC100131510, LOC100287590, LOC100294145, LOC79999, LRP5, LRRC36, LSM12, LTB4R, LTB4R2, LTF, LYRM2, MAFK, MAPK4, MATK, MBL1P,
MC2R, MED28, MEF2D, MGAT3, MGAT5, MICAL2, MIR622, MIS12, MOGS, MRC2, MRPL16, MRPL39, MRPL44, MRPS18C, MRTFA, MTM1, MTOR, MYBBP1A, MYBPC3, MYH6, MYL7, NACC2, NBR2, NCAN, NDUFV1,
NECTIN1, NEIL1, NFIX, NFKBIB, NFKBIL1, NGLY1, NME8, NPHS1, NSA2, NSDHL, NUP62, OLR1, ONECUT2, OR1F2P, OR2H2, OSBP, P4HTM, PANK4, PARD6A, PARP3, PARPBP, PDE6B, PEX16, PFKFB1, PHOX2A,
PI15, PIP5K1A, PISD, PLAC4, PLD3, POM121, POR, PPIE, PPP1R13L, PPP6C, PRR14, PRR34, PTH1R, PTK7, QTGAL, RAB6A, RAI1, RALGAPA1, RBBP4, RBP3, RUNX2, SASH3, SCFD1, SCN1A, SCNN1G,
SFRP5, SH2D3C, SHBG, SHH, SIL1, SLC12A4, SLC13A4, SLC1A6, SLC25A10, SLC31A2, SLC6A11, SNCA, SNHG20, SNTB2, SOCS3, SPATA1, SPEF1, SPICE1, SPOUT1, SPTLC3, SRP72, ST8SIA5, SUCLG2, SULT1E1, SUPT7L,
SYT12, TASL, TBC1D22B, TBCD, TBX2, TCOF1, TEKT2, THNSL1, TIMM22, TIMM50, TINF2, TK2, TMEM238L, TNFSF15, TNS4, TNXB, TOMM40, TOR3A, TRMT1L, TRPV4, TSHZ2, TULP1, TXLNG, TXNDC15, UCP1,
UGDH, UGGT2, UGT2B4, ULK2, ULK4, UTP25, VDAC1, VPS53, VWA1, VWA7, WDR19, WNT1, WNT11, WT1-AS, YPEL1, ZBTB7A, ZC2HC1C, ZFP30, ZNF140, ZNF324B, ZNF460, ZNF484, ZNF613, ZNF771, ZNF813

Down-regulated or lower (300):
AADAC ABCD2 ADAM2 ADAM22 ADAM30 ADAMTS9 ADARB2 AGTR2 ANKHD1 ANKS1B AOC2 AP5Z1 AQP2 ARHGEF26 ARHGEF5 ARSB ART4 ATAD5 ATAT1 ATF7 ATG4B ATP2A2 ATP2C1 BLK BSN
CA14 CADPS CAMK2G CASR CCDC82 CCKBR CCR4 CD1A CD3E CDC25A CDK5RAP2 CELF3 CENPA CERNA1 CFAP410 CHRNB3 CNOT2 CORO1B COX8A CRCP CSTF1 CTSD CYLC1 DELEC1 DLGAP1
DNAJC11 DR1 DRC4 DRD3 DTX2P1-UPK3BP1-PMS2P11 EIF2B4 ELAVL2 ELOVL1 EPS15L1 ERC2-IT1 ERCC4 FAAP100 FAM174B FAM184A FAM186A FASTK FCN1 FCN2 FLRT1 FOXRED2 FPR2 FRS2 FURIN FYN GABRR2
GCNT2 GFRA1 GJC2 GNG13 GPATCH4 GPD1 GPR162 GPR31 GPR37 GPR85 GRM1 HCFC1 HCRTR1 HERC4 HERC6 HIC1 HINFP HIP1R HIPK2 HNF1B HNRNPA1 HNRNPA3P1 HPSE2 HS2ST1 HUS1
IDI2-AS1 IFNA2 IFNA8 IGHV5-78 IL5RA IMPA2 IMPG2 IRF1 IRF3 IST1 ITGAE JAK3 JPT2 KAT8 KCNMB3 KCTD9 KDM7A KIAA1549L KIR2DL2 KLF12 KLK8 KPNA3 KPNA4 LETMD1 LGALS9
LGI2 LILRA2 LINC01565 LMAN1L LMAN2 LTA MADCAM1 MAGEC2 MAP2K5 MAS1 MCRS1 MIA2 MKI67 MPC2 MPPED1 MRM2 MRPS18A MRPS22 MTCH1 MTX2 MYG1 MYO16 NAB1 NCAPG2 NEU2
NEUROD2 NGF NIF3L1 NKRF NKX2-2 NLE1 NOD2 NR2F1 NRXN3 NSD3 NSUN7 NT5DC3 OCRL OGFOD1 OR2B6 OR2F2 OR7E87P ORC5 PANX1 PAPOLB PAPOLG PAX7 PCNP PDE12 PDE1A
PDE8A PDS5B PGR PGS1 PHEX PIP5K1C PKDREJ PLA2G3 PLD2 PMF1 PNLIPRP2 POF1B POLR3B POLR3K POU2F3 POU6F1 PPARA PPP2R1B PPP2R2D PPP6R1 PREX2 PRSS1 PSG3 PSG6 PSMB6
PSMD2 PTK6 PXMP2 PYHIN1 RAB27A RAD51C RAN RBM19 RBM39 RBM5 RBMY2FP RCE1 RECQL4 RECQL5 RHBDD3 RHOG RIPPLY3 RNF216 RNF24 RNF32 RNF41 RNH1 RPN1 RPS3 RRH
RRP8 SACK1E SAFB SALL2 SAXO6 SCUBE3 SEMA7A SENP3 SFTPA2 SGSH SH2D2A SIRPB1 SKAP2 SLC12A5 SLC25A31 SLC30A5 SLC4A10 SLCO1A2 SLIT1 SMAD6 SNX29 SP2 SPATA6L SRF SRI
SRRM2 ST13 STEEP1 STK25 STRN STS SUN1 TAB2 TAF4B TBX4 TEF TESPA1 TEX12 THAP1 THOC1 THPO TIAM1 TLL2 TMED5 TMPO TNR TRAC TRDMT1 TRGV5 TRIM48
TRMT2A TRPC5 TUBB2A TXNL4B UBASH3A UCKL1 UFD1 URM1 UTP18 VENTXP1 VPS28 WNT16 WRNIP1 ZBP1 ZBTB6 ZCCHC8 ZFAND3 ZMIZ1 ZNF200 ZNF343 ZNF407 ZNF550 ZNF706 ZNF783 ZNF8
